Organism: Homo sapiens
Source: Enrichr library LINCS L1000 Chem Pert
Set type: genes differentially expressed after treatment with a drug or compound
Resource: https://clue.io/

Up-regulated or higher (99):
- AAK1 (AP2 associated kinase 1)
- AGK (acylglycerol kinase)
- AKAP13 (A-kinase anchoring protein 13)
- ALDH7A1 (aldehyde dehydrogenase 7 family member A1)
- ALPK3 (alpha kinase 3)
- ANP32E (acidic nuclear phosphoprotein 32 family member E)
- AOX1 (aldehyde oxidase 1)
- APAF1 (apoptotic peptidase activating factor 1)
- APBA1 (amyloid beta precursor protein binding family A member 1)
- APEH (acylaminoacyl-peptide hydrolase)
- ARHGAP12 (Rho GTPase activating protein 12)
- ARIH1 (ariadne RBR E3 ubiquitin protein ligase 1)
- ASPN (asporin)
- ATF2 (activating transcription factor 2)
- ATG9A (autophagy related 9A)
- ATP2C1 (ATPase secretory pathway Ca2+ transporting 1)
- ATP6AP2 (ATPase H+ transporting accessory protein 2)
- ATP6V0E1 (ATPase H+ transporting V0 subunit e1)
- BIRC2 (baculoviral IAP repeat containing 2)
- C1orf35 (chromosome 1 open reading frame 35)
- CA3 (carbonic anhydrase 3)
- CALU (calumenin)
- CAPN10 (calpain 10)
- CBLL1 (Cbl proto-oncogene like 1)
- CCKBR (cholecystokinin B receptor)
- CDC14A (cell division cycle 14A)
- CHP2 (calcineurin like EF-hand protein 2)
- CLDN18 (claudin 18)
- CLEC4A (C-type lectin domain family 4 member A)
- CLN8 (CLN8 transmembrane ER and ERGIC protein)
- COTL1 (coactosin like F-actin binding protein 1)
- CREB3L1 (cAMP responsive element binding protein 3 like 1)
- CTAGE11P (CTAGE family member 11, pseudogene)
- CUL4B (cullin 4B)
- CXCL5 (C-X-C motif chemokine ligand 5)
- CYP3A43 (cytochrome P450 family 3 subfamily A member 43)
- DCAF11 (DDB1 and CUL4 associated factor 11)
- DECR2 (2,4-dienoyl-CoA reductase 2)
- DERA (deoxyribose-phosphate aldolase)
- DHRS12 (dehydrogenase/reductase 12)
- DLGAP2 (DLG associated protein 2)
- DMPK (DM1 protein kinase)
- DMWD (DM1 locus, WD repeat containing)
- DNAJB4 (DnaJ heat shock protein family (Hsp40) member B4)
- DNAJC6 (DnaJ heat shock protein family (Hsp40) member C6)
- DNTTIP2 (deoxynucleotidyltransferase terminal interacting protein 2)
- DPT (dermatopontin)
- DPY19L4 (dpy-19 like 4)
- EDA (ectodysplasin A)
- EDEM1 (ER degradation enhancing alpha-mannosidase like protein 1)
- EGFR (epidermal growth factor receptor)
- EIF4B (eukaryotic translation initiation factor 4B)
- EPOR (erythropoietin receptor)
- EPS8 (EGFR pathway substrate 8, signaling adaptor)
- FBLN1 (fibulin 1)
- FLT1 (fms related receptor tyrosine kinase 1)
- GFAP (glial fibrillary acidic protein)
- GNAI3 (G protein subunit alpha i3)
- H2BC8 (H2B clustered histone 8)
- HEY1 (hes related family bHLH transcription factor with YRPW motif 1)
- HSPA1L (heat shock protein family A (Hsp70) member 1 like)
- HTR5A (5-hydroxytryptamine receptor 5A)
- IKBKB (inhibitor of nuclear factor kappa B kinase subunit beta)
- INF2 (inverted formin 2)
- ING1 (inhibitor of growth family member 1)
- INPP5D (inositol polyphosphate-5-phosphatase D)
- INVS (inversin)
- ITGB3 (integrin subunit beta 3)
- KCNK5 (potassium two pore domain channel subfamily K member 5)
- LEPR (leptin receptor)
- LMX1B (LIM homeobox transcription factor 1 beta)
- MKNK1 (MAPK interacting serine/threonine kinase 1)
- NAV2 (neuron navigator 2)
- NCR3 (natural cytotoxicity triggering receptor 3)
- NOX4 (NADPH oxidase 4)
- NPAS1 (neuronal PAS domain protein 1)
- NPBWR2 (neuropeptides B and W receptor 2)
- NPR1 (natriuretic peptide receptor 1)
- NR2F6 (nuclear receptor subfamily 2 group F member 6)
- NTRK2 (neurotrophic receptor tyrosine kinase 2)
- PKP3 (plakophilin 3)
- PMP22 (peripheral myelin protein 22)
- PMPCA (peptidase, mitochondrial processing subunit alpha)
- PNLIPRP2 (pancreatic lipase related protein 2 (gene/pseudogene))
- PPM1G (protein phosphatase, Mg2+/Mn2+ dependent 1G)
- PRPF4 (pre-mRNA splicing tri-snRNP complex factor PRPF4)
- PTK2B (protein tyrosine kinase 2 beta)
- RARB (retinoic acid receptor beta)
- RNF34 (ring finger protein 34)
- RPAIN (RPA interacting protein)
- RSU1 (Ras suppressor protein 1)
- ST3GAL6 (ST3 beta-galactoside alpha-2,3-sialyltransferase 6)
- STX1A (syntaxin 1A)
- TBC1D1 (TBC1 domain family member 1)
- TM4SF1 (transmembrane 4 L six family member 1)
- WASHC4 (WASH complex subunit 4)
- XK (X-linked Kx blood group antigen, Kell and VPS13A binding protein)
- ZWINT (ZW10 interacting kinetochore protein)
- ZXDB (zinc finger X-linked duplicated B)

Down-regulated or lower (65):
- DYNLL1 (dynein light chain LC8-type 1)
- ALDH9A1 (aldehyde dehydrogenase 9 family member A1)
- ATXN1 (ataxin 1)
- DSG2 (desmoglein 2)
- DPYD (dihydropyrimidine dehydrogenase)
- CDK16 (cyclin dependent kinase 16)
- TBPL1 (TATA-box binding protein like 1)
- FEV (FEV transcription factor, ETS family member)
- OGFOD2 (2-oxoglutarate and iron dependent oxygenase domain containing 2)
- AP1S1 (adaptor related protein complex 1 subunit sigma 1)
- RPL39L (ribosomal protein L39 like)
- MICALL1 (MICAL like 1)
- ASS1 (argininosuccinate synthase 1)
- CSGALNACT2 (chondroitin sulfate N-acetylgalactosaminyltransferase 2)
- BSPRY (B-box and SPRY domain containing)
- RASA1 (RAS p21 protein activator 1)
- ATP8B2 (ATPase phospholipid transporting 8B2)
- EGFL6 (EGF like domain multiple 6)
- COBLL1 (cordon-bleu WH2 repeat protein like 1)
- KLHL21 (kelch like family member 21)
- RAB11FIP2 (RAB11 family interacting protein 2)
- DKK3 (dickkopf Wnt signaling pathway inhibitor 3)
- CD164 (CD164 molecule)
- EGFR (epidermal growth factor receptor)
- TNIP1 (TNFAIP3 interacting protein 1)
- CYLD (CYLD lysine 63 deubiquitinase)
- NALF2 (NALCN channel auxiliary factor 2)
- COL11A2 (collagen type XI alpha 2 chain)
- CRISP3 (cysteine rich secretory protein 3)
- FGA (fibrinogen alpha chain)
- FAM13A (family with sequence similarity 13 member A)
- ITCH (itchy E3 ubiquitin protein ligase)
- ETV4 (ETS variant transcription factor 4)
- IGF1R (insulin like growth factor 1 receptor)
- SMYD3 (SET and MYND domain containing 3)
- CBFA2T2 (CBFA2/RUNX1 partner transcriptional co-repressor 2)
- RAB11B (RAB11B, member RAS oncogene family)
- ARHGAP35 (Rho GTPase activating protein 35)
- ERN1 (endoplasmic reticulum to nucleus signaling 1)
- CCND3 (cyclin D3)
- CLSTN1 (calsyntenin 1)
- MELK (maternal embryonic leucine zipper kinase)
- UBE3B (ubiquitin protein ligase E3B)
- EED (embryonic ectoderm development)
- TIPARP (TCDD inducible poly(ADP-ribose) polymerase)
- BRCA2 (BRCA2 DNA repair associated)
- NFIB (nuclear factor I B)
- COG7 (component of oligomeric golgi complex 7)
- DDX27 (DEAD-box helicase 27)
- ABL1 (ABL proto-oncogene 1, non-receptor tyrosine kinase)
- EFCAB11 (EF-hand calcium binding domain 11)
- CTAG2 (cancer/testis antigen 2)
- C11orf71 (chromosome 11 open reading frame 71)
- ATP8B4 (ATPase phospholipid transporting 8B4 (putative))
- NAXD (NAD(P)HX dehydratase)
- CCL4 (C-C motif chemokine ligand 4)
- OGDH (oxoglutarate dehydrogenase)
- CRK (CRK proto-oncogene, adaptor protein)
- IGFBP3 (insulin like growth factor binding protein 3)
- EPAS1 (endothelial PAS domain protein 1)
- PYGL (glycogen phosphorylase L)
- FNDC3A (fibronectin type III domain containing 3A)
- APBB2 (amyloid beta precursor protein binding family B member 2)
- CAMK2A (calcium/calmodulin dependent protein kinase II alpha)
- TNFRSF21 (TNF receptor superfamily member 21)

Gene set: CPC006 MDST8 6H-temsirolimus [ci779]-10.0
